# LJP006 PC3 24H-torin-1-1.11

Organism: Homo sapiens
Source: Enrichr library LINCS L1000 Chem Pert
Set type: genes differentially expressed after treatment with a drug or compound
Resource: https://clue.io/

Up-regulated or higher (172):
EIF4B, THBS1, PGAP3, ACTG2, PFDN5, KRT18, CRTAP, LCN2, PROM1, EIF3H, PTGS2, HSD17B11, HEXA, SGK1, AMOTL2, DKK1, H2BC8, CDKN1B, AREG, SLC25A6, SERINC3, MCOLN1, ITGBL1, PRSS23, SLC38A2,
HES1, ST6GALNAC2, EEF2, CTSD, IER5, C1QA, RBKS, PIK3C2B, CCL18, KDSR, EIF3F, STX7, FHL1, MVP, MYL9, MXRA7, SELENOP, TUBA1A, IRF6, DUSP4, TRAPPC6A, RNF130, EMP1, MAFF, PSAP,
SAT1, GAS6, CLEC3B, ABCG1, CEACAM6, VPS41, DKK3, LY75, CAV2, KRT23, RIOK3, SERPINE1, KCNMA1, ADGRG6, TIMP3, SPINK2, ARID5B, CCN1, HLA-E, MAP7, FABP4, H2AC6, TPM2, CRIM1, GADD45B,
ANXA1, ERBB2, PPFIBP2, LGALS4, PXDC1, LEPR, FEZ2, EFEMP1, CCND1, TM4SF1, S100P, CCN2, VAT1, OSBPL1A, FN1, IGBP1, EIF4A2, OLFM4, TOX, CDK7, MFAP5, TFPI, CD59, GPNMB, TFPI2,
TFF1, LAMA3, CTSA, NET1, C1QB, EGFR, PLIN2, KRT8, TPP1, GSN, CIRBP, ETHE1, RIPK4, LGALS3, DEPP1, MAF, AMIGO2, TGFBR2, VNN1, ZSCAN18, NT5E, F2R, RPL4, PLSCR4, RPS14P3,
TSPAN4, GPX3, NOP53, LXN, ATP6V1D, SLC67A1, SMAD3, SNHG32, RPL36, CBLB, SCGB2A1, BHLHE41, CDKN2A, HBP1, MFGE8, CYP4B1, PDK4, ITGB5, ATP9A, SPINT2, PRUNE2, KRT19, KLF5, SQSTM1, OPTN,
IL18, RPS25, IGFBP7, ST6GALNAC5, THBS2, F2RL1, MYC, DUSP1, RND3, SERPINB1, IFI27, IRS2, ITIH5, PTX3, ANXA4, SFRP4, DAB2, EPCAM, EFNA1, IGF1R, RPL10A, LETMD1

Down-regulated or lower (100):
- DDIT4 (DNA damage inducible transcript 4)
- BHLHE40 (basic helix-loop-helix family member e40)
- PSMD11 (proteasome 26S subunit, non-ATPase 11)
- MYBL2 (MYB proto-oncogene like 2)
- CBR3 (carbonyl reductase 3)
- POLR3G (RNA polymerase III subunit G)
- GLRX2 (glutaredoxin 2)
- POLA2 (DNA polymerase alpha 2, accessory subunit)
- CDC25A (cell division cycle 25A)
- GCLM (glutamate-cysteine ligase modifier subunit)
- PRKCA (protein kinase C alpha)
- BNIP3 (BCL2 interacting protein 3)
- BAZ1A (bromodomain adjacent to zinc finger domain 1A)
- NAA15 (N-alpha-acetyltransferase 15, NatA auxiliary subunit)
- FASN (fatty acid synthase)
- EMP2 (epithelial membrane protein 2)
- EXO1 (exonuclease 1)
- GPER1 (G protein-coupled estrogen receptor 1)
- MCM6 (minichromosome maintenance complex component 6)
- MAD2L1 (mitotic arrest deficient 2 like 1)
- MCM5 (minichromosome maintenance complex component 5)
- MCM10 (minichromosome maintenance 10 replication initiation factor)
- PIK3R1 (phosphoinositide-3-kinase regulatory subunit 1)
- RAD51C (RAD51 paralog C)
- DTL (denticleless E3 ubiquitin protein ligase adapter)
- MCM4 (minichromosome maintenance complex component 4)
- CENPU (centromere protein U)
- RFC3 (replication factor C subunit 3)
- ENO1 (enolase 1)
- CYB5A (cytochrome b5 type A)
- DLEU1 (deleted in lymphocytic leukemia 1)
- FEN1 (flap structure-specific endonuclease 1)
- EGLN3 (egl-9 family hypoxia inducible factor 3)
- FADS1 (fatty acid desaturase 1)
- STRA13
- RRM2 (ribonucleotide reductase regulatory subunit M2)
- GINS3 (GINS complex subunit 3)
- PBK (PDZ binding kinase)
- MAPKAPK3 (MAPK activated protein kinase 3)
- NOTCH2 (notch receptor 2)
- HSPA14 (heat shock protein family A (Hsp70) member 14)
- CDC45 (cell division cycle 45)
- PCNA (proliferating cell nuclear antigen)
- TK1 (thymidine kinase 1)
- NAT1 (N-acetyltransferase 1)
- POLE2 (DNA polymerase epsilon 2, accessory subunit)
- TUBG1 (tubulin gamma 1)
- GPI (glucose-6-phosphate isomerase)
- TRIM2 (tripartite motif containing 2)
- DHFR (dihydrofolate reductase)
- LTF (lactotransferrin)
- PKIA (cAMP-dependent protein kinase inhibitor alpha)
- TYMS (thymidylate synthetase)
- PLOD2 (procollagen-lysine,2-oxoglutarate 5-dioxygenase 2)
- NCAPG (non-SMC condensin I complex subunit G)
- GINS2 (GINS complex subunit 2)
- MATN2 (matrilin 2)
- TIMELESS (timeless circadian regulator)
- CCNA2 (cyclin A2)
- ICMT (isoprenylcysteine carboxyl methyltransferase)
- FBXO5 (F-box protein 5)
- CBX5 (chromobox 5)
- BCAT1 (branched chain amino acid transaminase 1)
- ALDOC (aldolase, fructose-bisphosphate C)
- SFN (stratifin)
- BRCA1 (BRCA1 DNA repair associated)
- IGFBP5 (insulin like growth factor binding protein 5)
- GINS1 (GINS complex subunit 1)
- LEF1 (lymphoid enhancer binding factor 1)
- CYP1B1 (cytochrome P450 family 1 subfamily B member 1)
- RAD51 (RAD51 recombinase)
- SHCBP1 (SHC binding and spindle associated 1)
- PCDH9 (protocadherin 9)
- SKP2 (S-phase kinase associated protein 2)
- PFKFB3 (6-phosphofructo-2-kinase/fructose-2,6-biphosphatase 3)
- ATAD2 (ATPase family AAA domain containing 2)
- SNRNP25 (small nuclear ribonucleoprotein U11/U12 subunit 25)
- SUB1 (SUB1 regulator of transcription)
- INSIG1 (insulin induced gene 1)
- TCL1A (TCL1 family AKT coactivator A)
- WNT5A (Wnt family member 5A)
- CDC6 (cell division cycle 6)
- SLC7A11 (solute carrier family 7 member 11)
- SUV39H1 (SUV39H1 histone lysine methyltransferase)
- TMPO (thymopoietin)
- CCNE2 (cyclin E2)
- SPC25 (SPC25 component of NDC80 kinetochore complex)
- HELLS (helicase, lymphoid specific)
- MLLT11 (MLLT11 transcription factor 7 cofactor)
- LRP8 (LDL receptor related protein 8)
- AK4 (adenylate kinase 4)
- LMNB1 (lamin B1)
- CHST2 (carbohydrate sulfotransferase 2)
- CDK2 (cyclin dependent kinase 2)
- NEIL3 (nei like DNA glycosylase 3)
- DBI (diazepam binding inhibitor, acyl-CoA binding protein)
- MCM3 (minichromosome maintenance complex component 3)
- POLR3K (RNA polymerase III subunit K)
- HBB (hemoglobin subunit beta)
- ASF1B (anti-silencing function 1B histone chaperone)
